# Lymphomagenesis Disruption 3D Architecture GSE143293 1

Organism: Mus musculus
Source: Enrichr library RNAseq Automatic GEO Signatures Mouse
Set type: genes differentially expressed between conditions of a GEO RNA-seq study

Up-regulated or higher (250):
1700128F08Rik, 2810025M15Rik, 4933427I04Rik, Abhd5, Adgb, Adgrl2, Adgrl3, Aff3, Akap12, Aldh1l2, Amdhd1, Ank2, Ank3, Ankrd29, Anxa5, Apbb2, Arhgap29, Armcx4, Arsb, Arxes2, As3mt, Bambi, BC026585, Bicd1, Btnl10,
Ca2, Caprin2, Ccdc30, Cd209c, Cd34, Cdc42bpa, Cdkl5, Cfap91, Cnksr3, Cntln, Cpm, Crebbp, Crisp3, Cth, Ctnna1, Ctnnd1, Decr2, Dmc1, Dmd, Dnaaf3, Dnah8, Dnaja4, Dock5, Dop1b, Dst,
Egfl6, Ehbp1, Eif4e3, Erc1, Esr1, Etv1, Evi5, Eya1, Fam135a, Fgf13, Fhl2, Fmn1, Fmo5, Foxp2, Gadd45g, Gask1b, Gja1, Gm12345, Gm12879, Gm13323, Gm14325, Gm14654, Gm16503, Gm21244, Gm2606,
Gm28362, Gm57858, Gm6211, Gm6641, Gm8276, Gm8848, Gm8956, Gmpr, Gpm6a, Grk1, Grk4, Gspt2, H1f0, H2bc27, Hacd1, Hapln1, Hexd, Hey1, Hsd3b2, Ifi204, Il1r1, Il1rl2, Intu, Itpr1, Jcad,
Jun, Kcna2, Kdm5b, Klf4, Klf5, Klhdc7a, Krt18, L3mbtl3, Lmbr1, Lmo2, Lratd2, Lrrn3, Ltbp1, Luzp1, Lyplal1, Macrod2, Maged2, Mageh1, Magi3, Maoa, Map10, Map2, Map3k15, Map4k3, Map7d3,
Mcmdc2, Med12l, Med13l, Mid1, Mplkipl1, Msl3l2, Myo1b, Naip2, Naip5, Naip6, Nap1l3, Nr3c2, Pard3b, Pbx1, Pcbp3, Pcdhgb4, Pde1c, Pdzd2, Peg3, Plcb4, Plcd4, Plch1, Pld5, Plekha8, Plekhg1,
Plekhh1, Plk2, Plod2, Pls3, Poglut3, Ppp2r3a, Pramel60, Prdm5, Prkar2b, Prl8a1, Prokr2, Prox1, Psg16, Psma8, Ptgs2, Pygl, Rab32, Rab3b, Rai2, Ranbp17, Raph1, Rasal2, Rasgrf2, Rbm44, Ret,
Rgs4, Rhag, Rida, Rnf128, Rpl19-ps11, Rps4l, Rps6ka6, Rreb1, Rtl8b, Satb1, Sbf2, Scamp1, Sdk2, Sec16b, Aig1, Sfmbt2, Sgk1, Sh3bgrl2, Sh3d19, Sirpa, Skint4, Slc18b1, Slc36a4, Slc7a3, Smad1,
Smim40-ps, Spta1, Ssbp2, Stag3, Syce1, Tanc2, Tbc1d19, Tbc1d4, Tceal8, Tenm3, Tet1, Tex14, Tex15, Tgfa, Tiam1, Tln2, Tmc3, Tmem26, Tmlhe, Tmprss11b, Tnfrsf21, Trib2, Trim36, Triml1, Trio,
Tspan6, Uba1y, Unc5c, Unc5cl, Usp51, Vangl1, Vill, Vmn2r96, Vopp1, Vwa5a, Xlr3a, Xlr3b, Xlr4c, Zcchc3, Zfp109, Zfp114, Zfp516, Zfp582, Zfp608, Zfp612, Zfp704, Zfp773, Zfp799, Zfp827, Zfp976

Down-regulated or lower (250):
9130401M01Rik, A3galt2, Abcb6, Abhd8, AC168977.2, Acaa2, Acot7, Acp5, Adissp, AI467606, Aif1l, Aip, Akt2, Aldh16a1, Aldh9a1, Anxa2, Anxa4, Anxa7, Atp6v1f, Atp8b2, B4galnt1, Bcl2a1d, Bfsp2, Blvra, Blvrb,
Cacna1s, Cby1, Cct3, Cd68, Cdc26, Cers5, Cfap298, Chchd10, Cltb, Cnn2, Copa, Cops7a, Coro1b, Coro1c, Crip2, Crtap, Cryz, Ctsb, Dbi, Dcps, Ddah2, Ddost, Ddt, Dis3l, Dmac1,
Ech1, Eci1, Ecsit, Eif4a-ps4, Emd, Emp3, Ephx1, Ercc1, Fah, Fars2, Fcgr2b, Fcgr3, Fcrla, Fcrlb, Fes, Flt3, Foxred2, Ftl1, Galns, Glod4, Gm10233, Gm10359, Gm12435, Gm12671, Gm27029,
Gm2a, Gm6180, Gm7666, Gmds, Gna15, Gnl1, Gpn2, Grhpr, Grn, Gsn, Gstt1, Gstt3, Gstz1, H13, H1f2, H1f4, H2-T22, H2ac8, H2bc4, H4c17, H4c3, H4c9, Haao, Hmbs, Hsd11b1,
Hspa1a, Hspa1b, Dap, Idh2, Ifi206, Ighm, Ighv1-15, Ighv1-31, Ighv1-62-2, Ighv1-74, Ighv1-78, Ighv1-80, Igkv10-96, Igkv12-46, Igkv12-98, Igkv13-85, Igkv19-93, Igkv2-137, Igkv4-79, Iglc2, Iglc3, Impdh1, Isg20, Isyna1, Itgb2,
Itm2c, Kcnn4, Kdm8, Klhl6, Lrp10, Lrpap1, Lrrc56, Lrrc75a, Ly6a, Lyrm4, Mapk11, MARC2, Micu1, Mkrn1, Mreg, Mrpl27, Mrpl54, Mrps14, Mrps15, Mrps28, Myd88, Nab2, Nans, Ndufa2, Ndufb6,
Ndufs3, Nefh, Nfkbib, Nfkbie, Nhp2, Ninj1, Npc2, Npepl1, Nucb1, Nudt9, Nup93, P4hb, Pacsin1, Pck2, Pear1, Pex19, Pfkp, Pglyrp1, Pgm2, Pgm3, Phgdh, Pla2g12a, Plaur, Plekhh3, Plxnb2,
Pnkd, Polr1b, Polr2h, Pop5, Pradc1, Prdx2, Psen2, Psma7, Psmb1, Psmb6, Psmb8, Psmb9, Psme1, Psme2, Ptpn7, Ptrhd1, Pxdc1, Pygo2, Rabepk, Rasa4, Rbx1, Rdm1, Rfc3, Rflna, Rftn1,
Rgs10, Rnh1, Rogdi, Rpl30, Rpn1, Ryr1, Scpep1, Sdhd, Sec23b, Selplg, Sema5a, Shisa5, Shmt1, Sirt2, Slc39a11, Slfn2, Slpi, Smagp, Smarcb1, Smyd2, Snx3, Spg21, Spint2, Ssr2, St14,
Syce2, Syngr2, Tapbp, Tbcb, Tbkbp1, Tmco4, Tmem134, Tmem51, Tor3a, Tpst2, Trex1, Tspan1, Tspan31, Uap1, Uap1l1, Ubb-ps, Unc119, Unc119b, Unc93b1, Uqcc2, Vamp8, Vcp, Vpreb3, Zbtb3, Zfpm1

Study: GSE143293
